Set: GSE222445_2_v_1_ethanol_mouse
Species: Mus musculus (genes given as human orthologs)
Database: Harmonizome dataset RummaGEO Drug Perturbation Signatures
Description: cbl brain cerebellum strain c57bl/6j age adult control vs cbl brain cerebellum strain c57bl/6j age adult ethanol (RummaGEO, )
Study: GSE222445
Link: https://rummageo.com/term-search?q=GSE222445
Set type: drug perturbation
Association: gene-drug perturbation associations by differential expression of gene following drug perturbation
Measurement: gene expression by RNA-seq

Increased expression (281):
AARS1, ACTR3B, ACTR8, AFG3L2, AHCYL1, AHI1, AP2M1, AP4S1, APOC1, APOD, ARCN1, ARFIP2, ARHGAP27, ARPC2, ARPC5L, ARPP21, ATF4, ATP1B1, ATP2B1, ATP5MK, ATP6V1A, ATP6V1H, AUH, AZIN1, B4GALT6,
BEX2, BNIP2, C11orf58, C19orf33, C6orf62, CACNG6, CADM1, CALM1, CBARP, CBS, CCAR1, CCNL1, CDH13, CDIP1, CDKN1A, CEBPZ, CFL2, CHN1, CISD2, CLPP, CLTC, COL5A3, CP, CPE, CSDE1,
CSNK1A1, CSRNP1, CUL3, DDX18, DDX21, DDX50, DHX15, DHX9, DIO2, DLAT, DNAJA2, DUSP6, EAPP, EIF1B, EIF2S2, EIF3G, EIF4A1, EIF5B, ELMO1, ELOVL2, EPRS1, ERCC8, ERRFI1, ETF1, FAM107A,
FBLN5, FBXO11, FBXO34, FBXO4, FNIP1, FTL, FTSJ3, GADD45B, GAPDH, GARS1, GDI2, GMEB2, GNL3, GOLT1B, GOT1, GPAT4, GPT2, GPX3, GRPEL1, GTPBP4, HAX1, HERPUD1, HINT1, HIP1, HNRNPAB,
HNRNPD, HNRNPH2, HPRT1, HSPA9, HTRA1, IARS1, IER3, IFRD1, ILF2, IPO9, ISCU, KAT7, KLF13, LANCL3, LARP7, LFNG, LMBRD1, LRRFIP1, LTK, MAFF, MAK16, MAP7D2, MAT2A, MDH1, METAP1D,
MICOS10, MLXIPL, MON2, MORF4L1, MPHOSPH8, MRPL19, MRPL47, MRPL51, MT3, MTO1, MYL6, NAMPT, NAP1L1, NAP1L4, NARS1, NBL1, NDFIP1, NDRG2, NDUFA13, NDUFA5, NDUFA9, NDUFAF7, NDUFC2, NDUFV2, NECAP1,
NELL2, NGDN, NPAS2, NRIP3, NT5DC3, NTRK2, NUDT4, NXF1, OLAH, OLFM2, OSBP, PAK1, PANK4, PCNA, PCSK1, PENK, PFDN2, PGM1, PHYHD1, PINX1, PITPNA, PITPNB, PLA2G7, PLAT, POLDIP3,
PPM1E, PPP1R2, PPP2R1A, PPP2R2A, PRDX5, PRKAR1A, PRMT1, PROKR2, PRPF19, PRPF3, PRPF6, PRXL2A, PSEN2, PSMA7, PSMC2, PSMC3, PSMC4, PSMC5, PSMD12, PSMD2, PTPN2, PTPRE, PTPRJ, PWWP2A, PYM1,
RAB21, RAC1, RBBP4, RBBP7, RBIS, RBM8A, RHBDF1, RND2, RNF115, RNF145, RNF146, RNF41, RPL19, RPS25, RPS8, RRP1, RSL1D1, RTF1, RTL5, SARS1, SCG2, SDHA, SELENOK, SET, SF3B2,
SGF29, SLC25A5, SLC38A2, SLC3A2, SLC5A11, SLC6A15, SLC7A5, SMARCA5, SMOX, SNAPC1, SPARC, SQSTM1, SRP72, SRPRA, SRSF10, SRXN1, STC2, STK24, SUCO, SYS1, SYT5, TADA2B, TARS1, TAX1BP1, TCEAL3,
TCP1, THAP12, THRAP3, TIMP4, TMEM183A, TMEM82, TMSB4X, TNFRSF12A, TP53, TPP2, TRA2B, TRIB3, TTYH1, TUBA1B, TULP3, TXNL1, UBE2E3, UBE2F, UCHL5, UQCRQ, USP7, VGF, VWF, WDR36, WDR74,
WDR75, XPNPEP1, YWHAZ, ZDHHC3, ZFP36L2, ZNF703

Decreased expression (244):
PLP1 ALPK1 SLC1A6 RSU1 ADAMTSL4 THOC5 PHLDB1 FKBP1B ZNF660 GAN FBF1 ABI3BP CFAP97D2 USP44 ACAD11 LTBP3 CCHCR1 COL5A1 POMK RACGAP1 GPC2 DHRS7 BACE2 HACL1 NLRC5
TMEM184C IKBKE COX7B2 TEP1 FBXO25 UTRN WDR41 ABCC6 LRRC75B HEXB IL33 KIAA0586 SIRT4 GOLIM4 POFUT1 FDFT1 FCHO1 DPY19L1 PIGB KCNC1 ST6GALNAC5 MARCHF8 HDDC3 SFI1 COL9A1
LETM2 REXO5 PPP1R26 GRK5 DHFR GUCY1A1 GPR137B GTF2A1L LRP4 GJC3 PLLP BBS1 SLC25A35 MPP4 EPB41L4B BFSP2 DENND11 HOXC6 COL16A1 SEPTIN12 HMGCS1 INTS9 TPST1 WNK1 CYB561A3
PAK5 PRR18 AMHR2 CDC42EP2 CAPN5 VIM USP46 PTPRD PHKG1 STOM RDH12 FYCO1 PARD3B FGD2 ANKRD24 AACS MVK BSND RPA2 DYNC2I1 PAQR6 DNAAF9 OPALIN CHI3L1 NAV3
AQP4 GNB4 HPGD PRR5L TMEM80 ALPK2 RSAD2 SHISA9 ASPA ZIC4 TRAF1 NUDT1 KCTD12 LNX1 NEIL1 TLDC2 TMEM181 L3MBTL1 EMP2 MBD4 ITGA8 PSCA PNPLA3 LY6E LBH
ZEB2 MROH8 RAMP1 FLAD1 CROCC HOGA1 WIPI1 CYTH4 ZFP90 TBC1D30 MVD MMP11 OLFML1 ODF2 CLGN GLCCI1 ZFHX2 TMEM178B DEFB129 PADI2 UNC93B1 TMCO6 TULP4 PMEL SESN3
ANO4 SERF1B VWA8 ITGAM PACS2 SIRPA ITGB3BP TMIE COL11A2 AP5Z1 RHNO1 MTPN HOPX RRAD SELPLG HEBP1 HPGDS CORIN TMEM278 LRSAM1 ODAD2 CCNF FN3K SH3PXD2B ZCWPW2
INSC NIPA1 PIK3CD KCNE5 RFTN2 COL2A1 GLTP RPE65 ENPP1 ANKRD42 LY86 ADCYAP1R1 FADS1 MAP6D1 STN1 NHSL2 CPNE9 FA2H IGSF10 IFT140 CCDC39 PGAP2 NINJ2 SAMD12 CCDC159
KLC4 TM7SF2 TSACC KY NICN1 P2RY12 ENO3 CPXM2 HHIP MSMO1 ARSA TRPV2 CENPO EMID1 CLSTN2 SNRK DYRK1B CD74 RNF180 AP1G2 KCP CAPRIN2 ARSK BCHE ANK2
KASH5 CD300LF AAAS CNTROB ZBTB20 REEP4 PLS1 PLCXD2 ANKLE1 TRIM68 NAV2 SULF1 SLC43A2 GCG MPST NAPSA LTBP1 GJA1 CUL9
